azacyclonol-1937
Homo sapiens, Harmonizome dataset CMAP Signatures of Differentially Expressed Genes for Small Molecules

Set type: small molecule perturbation
Association: gene-small molecule associations by differential expression of gene following small molecule perturbation
Measurement: gene expression by microarray

Increased expression (99):
CIZ1 CCN2 CXCL2 ZNF609 OASL GK BRD2 OVGP1 ICAM1 ZNF165 FOSL2 JUND SQSTM1 IFIT2 BMAL1 JUN IER2 PIEZO1 CXCL1 HSPA5 IL6 UPP1 IFIT3 CDKN1C ZC3HAV1
SLC30A1 DDX60 RIGI HMGCS1 HMOX1 MT1X RGS4 KLF4 CHAC1 NSUN5P2 KLHL24 LDLR SEL1L ELF3 CCNG2 H2BC4 CDKN1A GADD45B FOXO3 WASL ENTPD1 DUSP1 EEF1D SUGP1 PPP1R15A
CXCL3 BIK HERC5 IL33R IGHG1 SQLE EGR1 CD83 STK10 ATF3 MANF IFIT1 ZFP36 ELL2 IL24 ARC TRIB3 HOXD1 PECR MAFF DDIT4 SLC3A2 ANGPTL4 CHST3 INSIG1
ISG15 TMEM50B SAT1 KLF6 CCL20 DNAJB9 KRT86 PRKCD PMAIP1 RHOB CRELD2 ADM CYB561 HSPA6 FOS BCL6 STOM DDIT3 HERPUD1 PDGFA TNFAIP3 NFKBIA PTGS2 H2AC8

Decreased expression (100):
- ACAP2 (ArfGAP with coiled-coil, ankyrin repeat and PH domains 2)
- AKTIP (AKT interacting protein)
- ANAPC1 (anaphase promoting complex subunit 1)
- ANXA2P3 (annexin A2 pseudogene 3)
- AP3M2 (adaptor related protein complex 3 subunit mu 2)
- APPL1 (adaptor protein, phosphotyrosine interacting with PH domain and leucine zipper 1)
- B3GNT1
- BAP1 (BRCA1 associated deubiquitinase 1)
- BCL7C (BAF chromatin remodeling complex subunit BCL7C)
- C8ORF60
- CARHSP1 (calcium regulated heat stable protein 1)
- CD2AP (CD2 associated protein)
- CD53 (CD53 molecule)
- CEBPZ (CCAAT enhancer binding protein zeta)
- CEP70 (centrosomal protein 70)
- CEP85 (centrosomal protein 85)
- CERT1 (ceramide transporter 1)
- CHAF1B (chromatin assembly factor 1 subunit B)
- CHUK (component of inhibitor of nuclear factor kappa B kinase complex)
- CPOX (coproporphyrinogen oxidase)
- CROT (carnitine O-octanoyltransferase)
- CTNNAL1 (catenin alpha like 1)
- DCK (deoxycytidine kinase)
- DCP2 (decapping mRNA 2)
- DCPH1 (damage control phosphatase 1)
- DENND1B (DENN domain containing 1B)
- DENND4B (DENN domain containing 4B)
- DEPDC1 (DEP domain containing 1)
- DNAAF2 (dynein axonemal assembly factor 2)
- DNAJC7 (DnaJ heat shock protein family (Hsp40) member C7)
- E2F8 (E2F transcription factor 8)
- ECT2 (epithelial cell transforming 2)
- ELAVL2 (ELAV like RNA binding protein 2)
- EMD (emerin)
- EPM2AIP1 (EPM2A interacting protein 1)
- EXOC5 (exocyst complex component 5)
- FADD (Fas associated via death domain)
- FAIM (Fas apoptotic inhibitory molecule)
- GNG10 (G protein subunit gamma 10)
- HSPB8 (heat shock protein family B (small) member 8)
- KCTD3 (potassium channel tetramerization domain containing 3)
- KIAA0753 (KIAA0753)
- LHFPL6 (LHFPL tetraspan subfamily member 6)
- LYPD1 (LY6/PLAUR domain containing 1)
- LYRM2 (LYR motif containing 2)
- MACIR (macrophage immunometabolism regulator)
- MAD2L1 (mitotic arrest deficient 2 like 1)
- MCOLN1 (mucolipin TRP cation channel 1)
- METTL18 (methyltransferase 18, RPL3 N3(tau)-histidine)
- MINDY3 (MINDY lysine 48 deubiquitinase 3)
- MRPS15 (mitochondrial ribosomal protein S15)
- MYL12A (myosin light chain 12A)
- MYO19 (myosin XIX)
- NAA15 (N-alpha-acetyltransferase 15, NatA auxiliary subunit)
- NAA50 (N-alpha-acetyltransferase 50, NatE catalytic subunit)
- NAP1L2 (nucleosome assembly protein 1 like 2)
- NCSTN (nicastrin)
- NDC80 (NDC80 kinetochore complex component)
- NDE1 (nudE neurodevelopment protein 1)
- NEDD8 (NEDD8 ubiquitin like modifier)
- NMNAT2 (nicotinamide nucleotide adenylyltransferase 2)
- NOX5 (NADPH oxidase 5)
- NUP42 (nucleoporin 42)
- OARD1 (O-acyl-ADP-ribose deacylase 1)
- OGDH (oxoglutarate dehydrogenase)
- P3H4 (prolyl 3-hydroxylase family member 4 (inactive))
- PAXIP1 (PAX interacting protein 1)
- PCNA (proliferating cell nuclear antigen)
- PIGH (phosphatidylinositol glycan anchor biosynthesis class H)
- PLEKHA1 (pleckstrin homology domain containing A1)
- PRELID3B (PRELI domain containing 3B)
- PSMC3 (proteasome 26S subunit, ATPase 3)
- PTPN3 (protein tyrosine phosphatase non-receptor type 3)
- PYGB (glycogen phosphorylase B)
- RANBP6 (RAN binding protein 6)
- RNF167 (ring finger protein 167)
- RPAP3 (RNA polymerase II associated protein 3)
- RPL23AP32 (ribosomal protein L23a pseudogene 32)
- RPS10P5 (ribosomal protein S10 pseudogene 5)
- RPUSD2 (RNA pseudouridine synthase domain containing 2)
- RUVBL2 (RuvB like AAA ATPase 2)
- RWDD3 (RWD domain containing 3)
- SAP30L (SAP30 like)
- SDHAF3 (succinate dehydrogenase complex assembly factor 3)
- SGPP1 (sphingosine-1-phosphate phosphatase 1)
- SHCBP1 (SHC binding and spindle associated 1)
- SNX17 (sorting nexin 17)
- SPDL1 (spindle apparatus coiled-coil protein 1)
- THYN1 (thymocyte nuclear protein 1)
- TMEM177 (transmembrane protein 177)
- TMEM267 (transmembrane protein 267)
- TOP2B (DNA topoisomerase II beta)
- TRIM5 (tripartite motif containing 5)
- UBA2 (ubiquitin like modifier activating enzyme 2)
- UBA3 (ubiquitin like modifier activating enzyme 3)
- XRCC2 (X-ray repair cross complementing 2)
- ZNF217 (zinc finger protein 217)
- ZNF32 (zinc finger protein 32)
- ZNF430 (zinc finger protein 430)
- ZNF665 (zinc finger protein 665)
